Organism: Homo sapiens
Source: CM4AI KOLF21J CRISPRi Gene Perturbation Atlas, Harmonizome

Up-regulated genes (236):
AADACL4, AASS, ABCA12, ABCA6, ABCA9, ABCB11, ADAM12, AKR1B15, AKR7A3, ALPK2, AOAH, APOA1, APOB, AQP1, ARHGAP20, ARHGAP30, ARHGAP40, ARHGEF17, ARMC12, ATF6B, AXDND1, BFSP2, BTBD19, C11orf42, C16orf54,
C20orf144, C22orf42, C9, CABCOCO1, CAMK2A, CASP5, CBX7, CD164L2, CD28, CD96, CDCP1, CELF6, CGB2, CHN1, CHRM4, CHTF8, CIB4, CIROZ, CLEC4D, CMTM5, CNBD2, CNTF, COL15A1, COX7B2, CPB1,
CRIP1, CSNK2A2IP, CTAGE4, CTXND2, CXCL2, CXCR6, CYP4B1, DAO, DENND1A, DHRSX, DLX6, DNAH6, DNAJC5B, DUSP9, EFHB, EIF2AK1, EIF4G3, ENTPD8, EPGN, FAM163A, FAM167A, FAM86B2, FGF21, FGFBP1, FRAS1,
FUT9, FXYD3, GABRG1, GAR1, GGACT, GJD2, GNGT2, GOLGA8H, GPR150, GRID2, GTSF1, GUCY2D, H2BC1, HBZ, HCRT, HDAC8, HEPACAM2, HEPHL1, HES4, HOMER1, HOXB2, HSD17B3, IFIH1, IFT38, IL1A,
IL27, IL33, IL4I1, IQCM, ITGB2, ITGB4, JADE1, JAML, KCNE4, KCNIP3, KCNK7, KCNN4, KCNT1, KCTD13, KIF2B, KLK4, KLK8, KRTAP5-11, LINGO2, LOC124903372, LPP, LRGUK, LRRC63, LST1, LVRN,
LYNX1, LYRM4, MAP1LC3C, MAP7, MAPK11, MIP, MS4A6E, MUC16, NCK1, NECTIN4, NKX6-2, NLGN1, NLGN4X, NLK, NLRP3, NOX1, NPY, NR2F1, OPRM1, ORM1, PADI4, PAX3, PCDHA2, PCDHGA11, PCDHGA5,
PENK, PHLDA1, PHLPP2, PHOSPHO1, PI16, PIK3C2G, PKDREJ, PLVAP, PNLIPRP1, PRAP1, PRM1, PROZ, PRR29, PRXL2C, PSKH2, PTGDR2, PTPN20, PVR, RAB20, RALGAPA2, REN, RERGL, REV3L, RGPD3, RNF183,
RNF39, RPGR, RSPH10B2, SCN2B, SCN5A, SCNN1G, SELE, SGPP2, SH3TC2, SHISAL2A, SIL1, SIX6, SLC12A3, SLC22A8, SLC25A34, SLC28A2, SLC2A5, SLC32A1, SLC39A8, SLC7A4, SLCO2B1, SP140, SPATA22, SPDYE12, SPNS3,
SPSB4, ST6GALNAC5, SUMF1, SYT5, SYTL5, TACSTD2, TAF9B, TAGLN, TAS2R13, TDRD6, THSD7B, TIPE2, TLCD4, TMEM171, TMEM235, TMEM41B, TNFSF10, TNFSF13, TNIP3, TPRX1, TSGA13, TUBA3D, TUBB8, UBE2E3, UGT2B4,
ULBP1, UQCC1, USH1G, XKR3, YTHDF3, ZC3H11D, ZC3H4, ZHX2, ZNF385D, ZNF705D, ZNF843

Silenced gene: DDX59
